# CPC006 SW620 6H-abt-751-10.0

Organism: Homo sapiens
Source: Enrichr library LINCS L1000 Chem Pert
Set type: genes differentially expressed after treatment with a drug or compound
Resource: https://clue.io/

Up-regulated or higher (89):
ABI2, ACOX2, ACOX3, ACTG1, ADRB2, ADSL, AHNAK, ALX1, ANAPC13, AP1M2, APBB1, ARHGAP11A, ARID4B, ARMH3, ARPC2, ASAP2, ASB4, ASMT, ASXL2, ATG9A, ATP2B1, ATRAID, BABAM2, BAIAP3, BAP1,
BBIP1, BCLAF1, BLTP1, BMP7, BTF3P11, C2, CAPZA2, CAV2, CCDC106, CCHCR1, CCL18, CDC14B, CDC40, CHD8, CHRNA4, CNMD, CORO1A, CREB3L1, DCAF6, DNAI2, DNASE1L1, DR1, DUSP3, DUT, EMG1,
ENPP1, EZH2, FBXO9, FOXN3, FRMPD1, FXYD7, GULP1, H4C4, HEBP1, HEMK1, HLF, HS6ST1, HSPG2, HTR5A, IL22RA1, JMJD1C, KCNF1, KCNMA1, LHCGR, MPZL1, NFATC4, PDGFRA, PHKA1, PIGB, POP4,
PRPF4, RAI14, REEP5, SH3BP5, TALDO1, TANC2, TCERG1, TGFBR2, TICAM1, TMEM230, TP53BP1, UBR7, ZNF329, ZNF83

Down-regulated or lower (52):
ACO2 ADCK2 AKTIP ANKRD12 AOAH APOC4 ASGR2 ASPH ATOSB ATP9B BMP3 BRCA2 CASKIN2 CBFA2T2 CD40 CD81 CDH2 CEP104 CLN3 CRB1 CXCL2 DENR DOP1A EP300 ETV7
FHL1 GABRA6 GATA3 GM2A GPX3 HOXB8 IFNGR1 IL13RA1 IPO7 KDSR KLK13 MCOLN1 NOX1 NPR2 NR0B1 NR0B2 NRF1 NTRK2 OXCT1 PNLIPRP2 PSME4 QTGAL SHTN1 TAF1D TBC1D9
ZSCAN12 ZYX
